Set: sirolimus-1646
Species: Homo sapiens
Database: Harmonizome dataset CMAP Signatures of Differentially Expressed Genes for Small Molecules
Set type: small molecule perturbation
Association: gene-small molecule associations by differential expression of gene following small molecule perturbation
Measurement: gene expression by microarray

Increased expression (98):
AHNAK2, ALDH3B1, ALDH3B2, ALDH4A1, ALS2CL, ANK3, ARVCF, B3GNT4, BAHCC1, BLVRA, BOLA1, C14orf93, CABIN1, CASP2, CCDC28A, CCNG2, CDK12, CDK17, CEP162, CEP68, CFLAR, CSNK1E, CTH, DSCAM, DTNA,
ESR1, EXOSC2, FAS, FBXO2, GPER1, GUSBP3, H2AC13, HERC6, HOXA4, ID1, IFI27, IFI6, IFITM1, ING4, IRF9, ISG15, ITGB5, KATNB1, KCTD7, KLF7, KLHL24, LINC03124, LPXN, MAPK13, MSL3,
MT1X, MTAP, MYC, MYO10, NFATC1, NFYA, NR4A2, OAS2, OAS3, OTUD4, PIP5K1A, PLCB1, POFUT1, POMT2, PPP2R3A, RECQL5, RMND5A, RNF208, RPL10, RPL13P5, RPL7, RPS6KA5, RTN2, SERPINA1, SH2B1,
SIRT3, SIRT5, SOS2, SP100, SP110, SPSB3, SREBF2, TAPBP, TCTA, TLR5, TMEM80, TNFRSF10B, TPMT, TREX1, TXNIP, TXNL4B, UBE2H, UTRN, VAC14, YTHDC1, ZBTB40, ZER1, ZNF442

Decreased expression (99):
- PLEKHO1 (pleckstrin homology domain containing O1)
- ZNF85 (zinc finger protein 85)
- TMEM127 (transmembrane protein 127)
- ALG12 (ALG12 alpha-1,6-mannosyltransferase)
- HCFC2 (host cell factor C2)
- MAP9 (microtubule associated protein 9)
- ALDOC (aldolase, fructose-bisphosphate C)
- SNAPC2 (small nuclear RNA activating complex polypeptide 2)
- POMZP3 (POM121 and ZP3 fusion)
- XRCC3 (X-ray repair cross complementing 3)
- NFE2L3 (NFE2 like bZIP transcription factor 3)
- RMC1 (regulator of MON1-CCZ1)
- WFS1 (wolframin ER transmembrane glycoprotein)
- ROBO1 (roundabout guidance receptor 1)
- RAPGEFL1 (Rap guanine nucleotide exchange factor like 1)
- MED9 (mediator complex subunit 9)
- ADGRA3 (adhesion G protein-coupled receptor A3)
- ZNF516 (zinc finger protein 516)
- BMAL2 (basic helix-loop-helix ARNT like 2)
- IFRD1 (interferon related developmental regulator 1)
- FSTL3 (follistatin like 3)
- PLD3 (phospholipase D family member 3)
- TWSG1 (twisted gastrulation BMP signaling modulator 1)
- NPLOC4 (NPL4 homolog, ubiquitin recognition factor)
- EIF2B3 (eukaryotic translation initiation factor 2B subunit gamma)
- ZNF106 (zinc finger protein 106)
- GLB1L2 (galactosidase beta 1 like 2)
- FUT1 (fucosyltransferase 1 (H blood group))
- BCL2L2 (BCL2 like 2)
- CORO1A (coronin 1A)
- PARG (poly(ADP-ribose) glycohydrolase)
- LSM14B (LSM family member 14B)
- P2RY2 (purinergic receptor P2Y2)
- PCSK7 (proprotein convertase subtilisin/kexin type 7)
- PLA2G15 (phospholipase A2 group XV)
- IPPK (inositol-pentakisphosphate 2-kinase)
- CPTP (ceramide-1-phosphate transfer protein)
- AAR2 (AAR2 splicing factor)
- CRY2 (cryptochrome circadian regulator 2)
- GHR (growth hormone receptor)
- MIR22HG (MIR22 host gene)
- SLC1A5 (solute carrier family 1 member 5)
- SGTA (small glutamine rich tetratricopeptide repeat co-chaperone alpha)
- DDIT3 (DNA damage inducible transcript 3)
- SUSD4 (sushi domain containing 4)
- RAMP1 (receptor activity modifying protein 1)
- ZNF408 (zinc finger protein 408)
- TRABD (TraB domain containing)
- CEP72 (centrosomal protein 72)
- PRR3 (proline rich 3)
- LRIG1 (leucine rich repeats and immunoglobulin like domains 1)
- TMEM183A (transmembrane protein 183A)
- RARS1 (arginyl-tRNA synthetase 1)
- EPHA2 (EPH receptor A2)
- PWP2 (PWP2 small subunit processome component)
- ZC3H12A (zinc finger CCCH-type containing 12A)
- RAI14 (retinoic acid induced 14)
- SLC39A14 (solute carrier family 39 member 14)
- GATA6 (GATA binding protein 6)
- ARMC6 (armadillo repeat containing 6)
- TPST2 (tyrosylprotein sulfotransferase 2)
- KCTD20 (potassium channel tetramerization domain containing 20)
- SRSF4 (serine and arginine rich splicing factor 4)
- SLC30A1 (solute carrier family 30 member 1)
- ZNF787 (zinc finger protein 787)
- MAST3 (microtubule associated serine/threonine kinase 3)
- ZYX (zyxin)
- SNX15 (sorting nexin 15)
- RBBP5 (RB binding protein 5, histone lysine methyltransferase complex subunit)
- GNL3LP1 (G protein nucleolar 3 like pseudogene 1)
- HECTD3 (HECT domain E3 ubiquitin protein ligase 3)
- ACTR3B (actin related protein 3B)
- KCNF1 (potassium voltage-gated channel modifier subfamily F member 1)
- FAM30A (family with sequence similarity 30 member A)
- INSIG2 (insulin induced gene 2)
- KCNN4 (potassium calcium-activated channel subfamily N member 4)
- ZNF668 (zinc finger protein 668)
- CHPF (chondroitin polymerizing factor)
- CCNO (cyclin O)
- SLC38A12 (solute carrier family 38 member 12)
- STBD1 (starch binding domain 1)
- EXOSC9 (exosome component 9)
- CCND3 (cyclin D3)
- STEAP3 (STEAP3 metalloreductase)
- NDUFAF7 (NADH:ubiquinone oxidoreductase complex assembly factor 7)
- CGA (glycoprotein hormones, alpha polypeptide)
- EIF5A2 (eukaryotic translation initiation factor 5A2)
- SALL2 (spalt like transcription factor 2)
- SKA1 (spindle and kinetochore associated complex subunit 1)
- CHAC1 (ChaC glutathione specific gamma-glutamylcyclotransferase 1)
- CLN6 (CLN6 transmembrane ER protein)
- GLCE (glucuronic acid epimerase)
- AEN (apoptosis enhancing nuclease)
- THOP1 (thimet oligopeptidase 1)
- ENTR1 (endosome associated trafficking regulator 1)
- FBXL6 (F-box and leucine rich repeat protein 6)
- CASP3 (caspase 3)
- ITPRID2 (ITPR interacting domain containing 2)
- ZNF557 (zinc finger protein 557)
